Organism: Rattus norvegicus
Source: Enrichr library Aging Perturbations from GEO
Set type: genes differentially expressed between older and younger samples
Resource: http://www.ncbi.nlm.nih.gov/geo/

Up-regulated or higher (448):
Rpl8l1, Ap2s1, Tmed2, Klhl41, Tubb5, F2r, Fmod, Ddx3x, Flnc, Fn1, Ptov1, Tecr, Mdh2, Tsc22d1, Atp6v0c, Tmem255b, Tns3, Tpt1, Rpl14, Crtap, Pdyn, Rpl18a, Atp6ap1, Cd81, Akr1a1,
Zfp36l1, Plpp1, Lgals3, Kank2, Drd3, Slc25a1, Ctsh, Ubc, Igfbp6, Fyn, Lbh, Pkm, Litaf, Fhl2, Ucp2, Rpl3, Fuca1, P4ha1, Mmp13, Rpl29, Man2c1, Papss2, Mt1a, Gapdh, Rpl7a,
Tmem59, Col3a1, Tpm2, Nme2, Map1lc3a, Arf4, Trim54, Eno1, Serpinh1, Tpi1, Lrrc59, Gnb2, Rps10, P4hb, Sparc, Rpl39, Hspa8, Rps15, Thy1, Aprt, Grina, Slc35b1, LOC257642, Hsd3b7, Morf4l2,
Nucb1, Copz2, Id3, C1s, Capn1, Tcn2, Mrfap1, Prdx1, Rps9, Fth1, Loxl1, Ywhab, Rpl18, Snd1, Sec61b, Gyg1, Sod1, Rpl31, Gusb, Selenow, Tpm4, Capn2, RT1-Db1, Ppp1ca, Pfn1,
Ywhag, Dab2, Rpl4, Myl6, Eef1g, Sdcbp, Aco1, LOC687048, C4b, Calm2, Anxa5, Tuba1c, Rps4x, Rhob, S100a10, Cox8a, Capg, Fkbp1a, Jph2, Lox, Myl2, Pgam1, Cd200, Cavin3, Runx1,
Ibsp, Acan, Notch3, Postn, Atp6v1f, Apoc3, Cox7b, Ftl1, Rps19, Vat1, Glul, Dlg4, Slc25a11, Tnnt3, Psmd11, Lgals1, Slc3a2, Calr, Cst3, Cma1, Mybpc1, Clu, Olr1469, Rpl6, Rps24l7,
Lamc1, RT1-Cl, Fau, Rpl12l2, Plcg1, Comp, Aldoa, Lum, Ankrd1, Ptma, Selenop, Sult5a1, Fabp4, Eef1a2, Rps5, Tmed10, Cstb, Bsg, Ninj1, Rpl12, Plin2, Huwe1, Ppp2cb, Rpl10, Alpl,
Psme1, Rhoc, Rpl17-ps1, Cox4i2, Arf6, Paics, Ssr4, Fxyd1, Anapc5, Col5a1, Capns1, Bgn, Rps25, Clta, Ctsl, App, Ywhaz, Lgals3bp, Rps18, Ywhaq, Acta2, Des, Itm2b, Eif2b2, Pdha1,
Ppp2ca, Fabp5, Snrpel1, Txn2, Rpl36, Rpl24, Spp1, Uqcrc2, Lpl, Myadm, Dynll1, Pcolce, Nr4a1, Ahnak, Cd9, Rps2, Csrp1, RT1-Da, Itgb1, Apoe, Plod3, Ca3, Srpx, Aph1a, Grb10,
Myl9, Dmbt1, Mif, Rpl26, Mmp3, LOC100364212, Vmp1, RT1-A, RT1-Ba, Emp1, Aqp1, Ctsk, Acp5, Copz1, Ubxn1, Vim, Tpsb2, Mfge8, Frmd6, Rpn2, Tomm6, S100a4, Sirt2, Aebp1, Pebp1,
Arf1, Fcgr2al1, Ppp2r1a, Slc6a8, G6pd, Scn1b, Gng5, Egr1, Myl6b, LOC100362049, Hnrnpa3, Thrsp, Calm1, Mmp12, Col5a2, Rpl10a, Metrnl, Pgm1, Rab12, Actg1, Pdlim1, Gabarap, Col2a1, Rpl36al1, Use1,
Cpe, Rpl15, Gnai2, Dcn, Aspn, Rplp0, LOC100361879, Tpst2, Tjp1, Gpx4, Rpl23, Tmsb10, Ssr3, Sdc4, Svil, Lyz2, Btg1, Lamtor1, Lmna, Sparcl1, Rps14, Crip2, Rps7, Rps16, Pea15,
Acaa2, Pdlim3, Slc29a1, Gdi1, Plod2, Gal, Col15a1, Ctss, Ndrg2, Atp5pb, Calu, Klf6, Cd63, Tmbim6, Mmp9, Arpc1b, C1r, Sdha, Actb, Nrp1, Grn, Micos13, Slc25a3, Pmp22, Tnc,
Flot1, Ctsb, Hdlbp, Dnm1, Arpc4, Cyb5r3, Txnip, Eef2, Nupr1, Rpl28, Mmp2, Anxa2, Timp1, Inf2, Akt1, Rpl9, Gpc1, Rpl32l3, Rabac1, Mmp14, Rbm39, Rpl19, Plod1, Cd74, Ptms,
Gnas, Col12a1, Cox6a1, Nnt, Rpl23a-ps20, Sdc2, Tln1, Vcp, Ppib, Gns, Tmem47, Ckb, Rps27l, Atp5f1d, Myl12a, Pmepa1, Fgfr1, Cdo1, Slc25a5, Srsf11, Itpr3, Timp2, Rab11fip3, Fabp6, Prdx3,
Rpl35, Thbs4, Rps3, Scd, Dad1, Spry1, Serping1, Rps17, Mycbp2, Cfd, Fcgrt, Pdia3, Atp5mc2, Csnk2b, Rpl22, Tmsb4x, Rcn3, Gpx3, Cuta, Tuba1a, Pttg1ip, RT1-CE15, Mt2, Gdi2, Mcpt1,
Rack1, Sfxn3, Tnn, Raf1, Rpl30, Ifitm3, Mgp, Prnp, Rps15a, Tagln, Ttc3, Cltc, LOC100363671, Gda, HNRNPA3-PS1, Ugdh, Uba52, Ppt1, Arsb, Tspan3, RT1-CE16, Serpine2, Atp6v1a, Rpl27a, Cgref1,
Aplp2, Eaf1, Snrpb, Mt3, Cnn3, Rpl11, B2m, Gipc1, Bin1, Gpx7, Tars1, H19, Sncg, Psap, Cd59b, Bglap, Fstl1, Lipe, Actn4, Ctsd, Crispld2, Atp6v1d, Hspb1

Down-regulated or lower (151):
HBA1, LOC499355, Cox6a2, Eef1a1, Atp2a3, Tpm1, Rpsa, Prg2, Mdh1, Mgst3, S100a9, Myh4, Cox7a2, Stmn1, Tf, Ldha, Iglc1, Crp, Syk, Bnip3l, Ybx3, Cd72, Myh2, S100a8, Col1a1,
Cox6b1, Hagh, Pf4, Arpc5l, Cd24, Rps6, Tuba1b, Lta4h, Ndufb9, Ywhah, Alox15, Akr1d1, Np4, Ckm, mt-Nd5, Top2a, Ndufb8, St3gal5, Emb, Rpl8, Ndufa6, Ndufs4, LOC499182, Hsp90aa1, Cryab,
Ndufb2, Septin5, H2az1, B4galt6, Gpx1, Alad, Ratnp-3b, LOC100361259, Rsad2, Becn1, LOC683399, Snrnp70, Hbb-b1, Cox5b, mt-Co2, Hmbs, LOC100366233, Acta1, Nup210, Adissp, Hmgb2, Myl1, RGD1564318, Rhd, Rpa3,
Mcpt8l3, Cox5a, Ncoa4, mt-Nd2, Myl3, Ddx39a, Mcpt8l2, Ckmt2, Hba-a3, Lgals9, Tnnc2, Hsp90ab1, Serinc1, mt-Nd4, Mpc1, Igh-6, Map4k1, Acadm, Akap12, LOC501503, Rplp2, Myh6, Atp2a1, Hbbl1,
mt-Cytb, Pvalb, Dut, Nrgn, Padi4, Ubb, Rps29, Ppia, Myl11, Cycs, Rps27a, Cbx1, Coro1a, Dhfr, Itga2b, Lcn2, Cox4i1, Rpl19l4, Pabpc4, Pcna, Alas2, Stk10, Prdx2, Ca2, Ceacam4,
Srgn, Ndufc1, LOC100363434, Pomp, Uqcrfs1, Rps11, Ccnl1, Atp5f1a, Naca, Ctse, RT1-A2, Defa5, Myh1, mt-Co3, LOC361942, Lypd8l1, Coxfa4, Hck, mt-Nd1, Mcm6, mt-Atp6, LOC100362110, Pttg1, Hmgb2l2, Rps21,
mt-Co1, LOC366772

Gene set: Rat femur 12 weeks vs 58 weeks GDS509 aging:267
Study: GDS509
